BRD-K70343553
Homo sapiens, Harmonizome dataset LINCS L1000 CMAP Chemical Perturbation Consensus Signatures

Set type: small molecule perturbation
Association: gene-small molecule associations by differential expression of gene following small molecule perturbation
Measurement: gene expression by L1000 assay

Increased expression (256):
BOK, TMEM158, GPR4, CTRB2, TGFBI, GRSF1, TRMT61A, CROT, SLC19A1, HOXC8, CTRC, RAB11FIP5, SEPTIN10, CRYBB2, PIN1P1, TRIM46, PPY, LRRC3, COL9A2, FNDC8, RUNDC3B, CELA2A, CSE1L, GDPD3, ABHD8,
CCR3, CNP, LARS1, PCDH8, CCDC40, ACTL7B, THOP1, RSPH6A, TCF7L2, MCMBP, IL1B, GP9, DECR2, PSME2, CCDC70, TSKS, TIMCC, CA6, TERT, WWTR1, UBTD1, AURKC, STEAP1, CEND1, INS,
LHX5, PITX3, RXFP3, GRK1, THBS4, EBNA1BP2, IDUA, OCRL, CELA3B, GZMH, ATMIN, TNP1, RASSF8, SORBS1, FHOD3, DKK4, UPK2, ZNF358, GRIK4, EHD4, TBX21, PDLIM2, PDGFA, RAB40AL, HOXA3,
SACS, PON2, LETM1, TULP1, NECAB2, PIWIL2, RPL3L, TNN, EML1, DZIP1, PYGM, MAP2K3, RNF126P1, ACTN2, G6PC3, TEX13B, GPR32, PSORS1C2, ASIC2, IZUMO4, NRG2, MEIS2, ONECUT2, SPOCK1, CCDC57,
PLA2G10, TUBG1, LSP1, COL5A2, TRIP10, TUSC2, TPM1, PANK2, PYY2, CUX2, PRDM8, MBL1P, MAPK4, MACROH2A2, RAB11FIP3, DDA1, PDGFD, PLA2G2E, KLF10, GALE, IMPDH2, PRRX2, URB1, EEF1AKMT2, PNPLA4,
NMRK2, TNFAIP2, H1-1, CRIM1, RCC1, SSTR1, ST7L, ANGPT4, GDF2, GJC1, TICAM1, UPK3A, BCL2L1, CEP68, GAMT, VGLL1, PRDX2, RFX2, SMG7, SYTL2, TBKBP1, ARR3, LEF1, CD8A, DHRS7B,
ARHGEF9, MAPKBP1, HOXD9, PRKCG, NOP14, GRAP, USP5, CMAS, KCNQ4, NHLH1, KCNA2, DNAH3, CACNG1, PCDHB6, F2RL1, NCK2, MELTF, USP32, SYDE1, BMP8A, NAA16, NPAS1, PALS1, ZBED1, DYNLL1,
DNAH17, CNMD, PF4, PHLDA3, GALNT2, KCMF1, LRRC15, UGGT2, IKZF4, TBX10, B3GAT1, LOXL2, FGF6, HOXB13, PRAMEF12, KLK1, MME, TH, PFAS, HTR1A, TNIP1, ENTREP2, ANKRD2, RAB30, GRM2,
MYF6, NFKBIB, NF2, TIMM23, PCDHB3, DNAJB12, CAVIN3, EBI3, TNS4, CLCN1, C1QTNF3, DHRS12, AASS, PLAAT2, TOM1L2, OXCT2, MRPL28, GJD2, H2AC8, CPTP, C3orf52, CASKIN2, KIFC3, SEMA6C, KLK15,
CPB1, LRPPRC, SOX15, SLC4A3, UCHL3, FRS3, ISG15, MEAK7, CCT2, NFKB2, IVL, PRKRIP1, GLT8D2, CLDN11, CARD14, AKAP3, SOCS2, TEX11, TBL2, CLPS, THAP4, B3GNT4, TNNI2, TTC27, R3HDM1,
FER, CENPX, SRSF3, TUBB1, CUZD1, COX5A

Decreased expression (294):
PTPN1 BDH1 ETS2 ZNF672 SPTLC2 CRYZ C2 C2CD2L SELL LRRC31 KDM5B RRP8 MBD4 ZNF274 ZNF816 ASCL1 SQSTM1 IFNA16 RBM4B SNX13 PCDHGB6 IFNA7 MARCHF1 CCL18 LILRB5
LAX1 SMG1 SYF2 PRKAB1 EMSY RAD9A ASH1L CIITA CWC25 SAMSN1 NIPSNAP3B AIP IFNA21 MEP1B MC2R NTS NTRK2 COG4 HAUS5 TSC22D3 TCN2 GSTM4 BEX4 BHLHE40 AHCYL1
HBP1 RAB33A UNC13B FCHSD2 MRAP SCP2 SLC29A2 ADAMTS6 EFCAB14 NUPR1 FOXO4 BSDC1 RALGPS2 C3AR1 OTUB1 FOLR2 PDPR CYP2B6 EZH2 GRAMD4 SLCO2B1 CLEC4M CLEC2B CBLN1 MSTN
SERPINB1 GAB2 ZBTB14 METTL25B EDEM3 BAALC GABPB1 DSP MTSS1 PEF1 TESK1 NSD3 GSE1 ZNF702P POLR1F S100A6 PRRC1 TAAR2 ICAM3 NDUFB2 NALF2 NAA11 CYLC1 XBP1 SCAMP1
COPB1 GPATCH2L PRODH FOXN2 CTAGE9 TNFAIP1 RSF1 WSB1 NR1H3 UBXN7 CENPC GPR17 HNRNPA0 FCHO1 FAM204A ZNF451 SAA3P CERT1 RFC4 PTPN22 IFNA10 HMGCR PAX8 YIF1A SCUBE3
SOX4 MRPL48 TAS2R14 CORO1B COX8A CCR6 SNX2 NCOA3 CYP1A2 KAT5 RPL35A MS4A4A PIK3CA GVINP1 GALNT7 EVI2A HPGDS TAF1 PLP2 JUND SELENOP ZNF318 STX3 CLEC4E ASF1A
PHF8 MFN1 CDK2AP2 NKX2-1 EXOC2 ACAP1 MARCO PPP2R5A NMBR TINF2 NSUN7 DCAF1 PJA2 CNR2 PCK2 ADAMDEC1 MLPH TRIM21 TSHB ZNF529 ALDH1A1 FCGR2B CCDC93 PDE3B NEK1
GABRA6 SUMO1 THAP12 ITPR1 LRRC8B ADCY9 TRAPPC6A SCD5 ITIH4 LEPR INHBC GNPDA1 CA1 ELK4 TRPA1 CCDC71 CD72 IKZF2 PYHIN1 RESF1 CLIC2 AP1G1 ZNF507 CPT1A ZSWIM8
CNTN5 LAMTOR3 ORAI3 DOP1B FMO5 IMPA2 PRKY KLHL24 PPFIBP2 KAT6A MAGEA8 IFNA14 P2RX7 ACAP2 DLG1 ARMCX3 PLD1 HABP2 MED23 GMCL1 GNG13 ZNF75D APOBEC1 CRB1 ABCA3
TTI2 FTL IGFBP5 ZFY MED1 ANKHD1 DUSP10 SNIP1 ZKSCAN8 DIAPH2 POLR2C TSC2 EPB41L5 ZNF273 EIF4A2 APOE DIAPH3 SIGLEC1 IFNA4 KAT8 REPIN1 ENPP4 PDE1C RAB6A TUT4
FAM131A ARHGAP25 RALA PDS5A ARAP1 GBP2 FADD ERCC4 NHERF1 DDIT4 MID1IP1 CD47 AGR2 ARHGAP5 CELF3 ALDH6A1 PIWIL1 CPSF4 GDF15 CCNI RNF122 ANKRD49 CXCL13 MEGF9 TPD52L1
UXT SLC35A1 KYAT1 PPP1R11 OR7E24 TBCA HOXB6 SFTPB GGA2 MPL CEACAM21 GPNMB UCP2 PLAAT4 LMBRD1 FGF9 TP53BP2 IFNA17 RAB27A
